Organism: Homo sapiens
Source: CM4AI KOLF21J CRISPRi Gene Perturbation Atlas, Harmonizome

Up-regulated genes (281):
TEX12 NUP160 TMPRSS7 DSC1 IRGM RPS5 SYT15 CFAP74 MTF2 OR10AG1 TACR2 EOMES RANBP1 MITF FAM81B ERICH6 CLEC4E LRRC26 SPINT1 TNIP3 STEAP4 DDX28 TULP4 TMEM132E RGPD4
HDAC9 RNASEL RANBP3L OAF HLA-G GALP NPAP1 H2AX ABTB1 SMTNL1 TRAF3IP3 PCDHAC2 TPD52L1 CASQ1 MRPL18 SP4 RNF170 TAPBPL SLC35B1 LYG1 NPIPA5 SMIM10L2A DEFB134 FAM167B SAPCD1
SEMA3G BOD1L1 AMN SMTNL2 UCP3 ARL3 TTC16 MYBPC2 SHLD3 ZNF600 GTF2A1L SLC5A7 TMEM82 SHOX IZUMO1 GUCY2D LRRC43 TPSD1 PRSS55 TENM3 SYCP1 AGO3 NHERF4 HBEGF GPR179
SEMG1 ZC3H11B PLK5 HMMR NANOS2 GALNT16 BCAT1 EXOC3L1 ITGB7 LY6L ARL9 SLC22A10 PLGLB2 LCN10 PCDHGA11 ABLIM2 SASS6 MRPL9 MYH13 SLC10A5 IFNLR1 MRPL36 SLC25A43 DEFB131B MIB2
LOC124902436 TMEM184A LIX1L AICDA SLC4A9 PIH1D2 NOX1 TMEM145 STK35 WDCP DYDC1 TP53TG5 C12orf71 AOX1 CRYBA4 ABCC2 BOLA2 B3GNT3 VSIR MRPL51 SLC52A1 OVOL1 GSDMA WFDC6 GSG1L
MAEL MIA CD101 PDE7B SPRR2E TIMD4 GDA SLC10A6 ATG4C IRF5 ACVR2A KLK6 PIGL CLDN16 TEKTIP1 GORAB TEX48 TRPC6 IGSF23 NPAS4 GABARAPL1 SPACA7 HSD17B11 NCOR2 MPL
PON1 ITGAD VSTM1 CCDC63 SMIM31 SPTLC1 GZMM DEFB108B REP15 DPH6 CHST7 FMR1NB RUNX3 ADAM33 CCL5 KCNA7 KLF4 ASCL3 CIMIP4 CDH10 LGALS9 MUSTN1 USH1G ADAMTS15 C17orf113
BEST3 TTLL9 ARHGDIG ZNF426 FKBP3 UFSP1 ZFP28 LRRC3C ZIC4 FAM131C P2RY13 NHLH2 C2CD4D ACER1 ENGASE SFTPB XRCC5 PDK4 INCA1 CFH TSPAN8 CA7 MUSK TIGIT TMIGD2
CTXND1 TEX2 ZDHHC18 NAALADL1 GET3 RASGEF1A PDGFA MLN TOB1 STAC2 CMTM1 SPINT4 PLAC8L1 TESPA1 RASGRF1 ASIC1 CYP2A13 PCNP LMNTD1 F3 RIPPLY2 ABCB1 RGS4 HHEX CCDC121
C5orf22 RAB36 CRIPT MUC1 CCN3 PLCD4 ITIH6 FRMD1 PPP1R3A NCBP2AS2 SPACA1 ZNF70 SLC5A2 VWA7 DUSP9 DAND5 PTH2 DUSP26 CCR6 RELN TIGD6 LRRC55 CLEC19A MYCT1 FAM53B
FAM151A TMEM278 DEPP1 PNLIPRP2 SLC39A12 OR51I2 C9orf43 MYL7 CASD1 ANGPTL4 BTN3A3 LRRC38 PNMA2 FGFBP2 MYO16 OR52E5 MUC7 IQCN POU6F1 ALDH1A1 TGM4 CFAP276 GAL3ST2 TNFSF10 BCL2A1
MUC16 ENKUR SYNJ1 CFAP119 LYST TRIM17

Silenced gene: CNKSR1
